# BRD-K49472569

Organism: Homo sapiens
Source: Harmonizome dataset LINCS L1000 CMAP Chemical Perturbation Consensus Signatures
Set type: small molecule perturbation
Association: gene-small molecule associations by differential expression of gene following small molecule perturbation
Measurement: gene expression by L1000 assay

Increased expression (242):
FOXK2, HMBS, NKX2-1, TBX4, YIF1B, DUS1L, NPEPL1, FEZ1, DNAAF2, SF3B5, HOPX, SIRT7, MRPS30, SLC1A6, ACTR5, FLAD1, PSME4, DLAT, TAL1, DDX1, DRAP1, SAA3P, CYP2A13, MAPK9, PFDN2,
PRKD3, SCD, SNRPA1, EPCAM, SFTPB, RAB25, VPS54, PDE1B, TUBG1, TESPA1, ARL5A, DSG2, TRMT61B, ELOVL5, MRPL12, INPP5A, NME7, GPR161, ATP5F1A, NAT9, UPK2, MUC1, NUFIP1, GABRA6, DDO,
VEGFB, ICAM4, ENTR1, LAMA5, PCDHGA10, RFX3, TPM1, PELO, SRCAP, BBOF1, LRRC14, REXO2, TSPO2, NPLOC4, TPBG, PYCR1, SSR2, RPL7A, ZBTB33, GPR162, FKBP14, SQLE, CDC42SE1, NARS1, MAP4K5,
TNFRSF12A, VPS35, DNAJC9, CNDP2, ROCK2, PHLDB1, PERP, ST14, SCARA3, PSMB1, NIT1, LRP2, LGSN, RNF31, E2F6, AQP4, GCLM, CDK4, NDUFA6, TMEM147, IFT57, PFKFB2, MTMR12, RPS2, HGS,
GSTP1, ABI2, THOC2, SLC26A10P, ZNF7, PON2, RPS18, EPS8L2, KLF1, GIPC1, CTDSP2, IRAK1, ADCY6, HSPB7, MYD88, LMO2, RPL38, PREB, CFAP45, HYDIN, ELN, CENPX, UROD, QPRT, C3orf36,
LBR, RITA1, SLC39A4, COQ9, ZNF593, PLSCR1, CCDC170, CSRNP3, KRT7, ZNF362, APLP2, ZNF426, KLHDC2, NFE2, ZNHIT6, COASY, TFAM, DHCR7, MRPL35, RNASEH1, ARL2BP, ZNF133, S100A10, YIF1A, GMCL1,
ETF1, CCT7, KIFC3, ANGPT1, MECR, SLCO2A1, ISG20L2, GFI1B, MMP14, SFTPD, CSTB, TNFRSF25, FAM50A, HYOU1, WDR45B, NKX3-2, CBX6, THEM6, B4GALT2, DAP, OPLAH, SFTPA2, CIB1, GPN2, THUMPD2,
ANOS1, SCGB1A1, CSNK1D, RHOBTB2, PRIM1, FDPS, PEX13, NELFCD, PKD1, ZBBX, CYBRD1, H1-0, TMEM94, GABRD, SH2B1, TOGARAM1, RAB23, UNC93B1, P2RY1, UQCR10, TPGS2, ZDHHC18, NDUFS8, CHI3L2, FOXJ1,
SAC3D1, HDAC3, ANXA1, PRDX2, TPCN1, PCDHB3, SOX12, S100A14, GYPE, VTCN1, ZNF696, FDFT1, ENO1, MLLT3, ALAS1, TXNL4A, METTL5, DENND1A, APBB1, PRELID3B, RER1, CYP11B2, GUK1, RGS13, ROPN1B,
FABP7, LPIN1, SCRG1, CDH7, CEP290, GORASP2, RHAG, ATP5MC3, TRIP11, EMC7, DNAH6, CCT4, TEX261, SETD1A, HDHD3, SMURF2, STAP2

Decreased expression (260):
SOCS2, DDX25, SNAP91, IL2RG, SCN3B, HCK, CHGA, MAGEL2, TBXT, FGR, AGL, CREBL2, POPDC3, OLFM1, OARD1, SATB1, CD19, ALDH4A1, FRS3, TSPAN8, CLSTN2, CSH1, CNPY3, NALF1, RFPL1S,
SV2B, GDI2, EIF3F, TCAF1, SNHG32, DIAPH2, NVL, AP1G1, NME8, PDCD4, NAP1L1, MAFB, ADD3, RXRG, LGALS9, CSHL1, TCL1A, RIMBP2, TBCC, EFHD1, PCSK2, SH3GL2, EFCAB14, PEX2, SELE,
SCAPER, CIAO3, CD160, VASH2, NELL1, CHST7, PIK3CD, LYST, ACD, CDK5R1, NPTXR, SYT1, PBX3, KMT2D, ERC2, CD247, MAG, SCGB2A2, CCNA1, PRRG1, PAX5, CRYBG3, CCL24, CRNKL1, PCK1,
RAB8B, MOG, CFDP1, NCKAP1L, ASCC3, SLC17A6, KIF21B, SGCG, ACKR3, ABCA8, NEFH, ARHGDIG, SEMA4D, DCUN1D4, PSEN1, JARID2, PLAUR, CD37, MYO16, MSH4, DLGAP2, CRYBG1, WNT5A, CFP, TNFRSF1B,
DPYSL4, GZMM, AKR7A3, CBFA2T2, FES, ZFR2, CLEC11A, ARHGAP26, EP400, MYH8, AKAP12, CD4, RGS11, ABLIM3, FRAT1, GH1, SIGIRR, FOLH1B, NID2, ASPHD1, CYSLTR2, HK3, C2CD5, TNFRSF9, IL7R,
SLAMF1, PPP2R2B, TBC1D19, PAK3, MYRIP, TMPO, EIF3H, MORF4L1, MTHFD2, CLCN5, SRD5A1, CRISPLD2, TPK1, MYF6, FXYD7, FAM131B, PGAP4, MYH3, MID1IP1, TMEM176A, RNF125, ATP5MC2, HSD11B2, CLDN14, CDK19,
STAT4, NOX1, ELAVL4, LIPC, TYW1, OPN3, YIPF3, MAN2B2, TMEM176B, HSPB3, DLK1, BCL11B, DLL3, KLRK1, PHF21A, MYOT, SLC12A3, L1TD1, CD79B, SAYSD1, DENND5A, SYN1, CR1, TMEM33, CYP19A1,
IGLL1, DPH5, SEC14L5, BPHL, SCGB1D2, TMEM8B, HSPA2, CCK, CDH2, BRD3, CSTF3, MACO1, SPINK4, CHIC2, MUC5B, LUC7L, TRAF3IP3, EIF4B, AKAP6, SSTR1, CCL22, ALDH6A1, SLC30A3, ZDHHC8BP, NACAD,
TNFSF4, RNF38, KMO, GRK6, TTN, TERF1, TBX21, SMS, PRKCB, PRLR, GRAP2, MMUT, BAZ2B, PLEKHO1, DUOX2, CHRNA1, DDX11, SAP18, NOL4, MYBPC1, CD68, PPFIBP1, CHST15, SLC6A2, SUPT3H,
KDM4C, CCNI, GIMAP5, STK10, INSM1, CD302, PLD3, KLHL2, SCAMP2, PKNOX2, RPL14, ZNF189, KCNJ1, NEFM, POU5F1P3, KLF12, HIF1AN, GNLY, RNF5, UBA52, NANOG, GRIN2A, HEMK1, LARP6, AGPAT4,
NPY, RAG1, LYRM9, TLL2, DYSF, RTN2, DDC, NR2C1, RASSF1, GPC4
